# AA-48-GT70_10uM

Organism: Homo sapiens
Source: Harmonizome dataset NIBR DRUG-seq U2OS MoA Box Gene Expression Profiles
Set type: drug perturbation
Association: gene-drug perturbation associations by differential expression of gene following drug perturbation
Measurement: gene expression by RNA-seq

Dose=10uM, 1-[(6-Aminopyridin-3-yl)methyl]-3-[4-[(1,3-dioxoisoindol-2-yl)methyl]phenyl]urea, NAMPT Inhibitor targeting NAMPT (Novartis, 145965564)

Increased expression (42):
- RPL31 (ribosomal protein L31)
- RPS29 (ribosomal protein S29)
- RPS17 (ribosomal protein S17)
- RPS10 (ribosomal protein S10)
- RPS21 (ribosomal protein S21)
- RPS27 (ribosomal protein S27)
- RPL35 (ribosomal protein L35)
- RPL36 (ribosomal protein L36)
- UQCRQ (ubiquinol-cytochrome c reductase complex III subunit VII)
- TRMT112 (tRNA methyltransferase activator subunit 11-2)
- TMEM258 (transmembrane protein 258)
- UBB (ubiquitin B)
- MRPL40 (mitochondrial ribosomal protein L40)
- ZNHIT1 (zinc finger HIT-type containing 1)
- POLR2L (RNA polymerase II, I and III subunit L)
- DDTL (D-dopachrome tautomerase like)
- C19orf33 (chromosome 19 open reading frame 33)
- RPS23 (ribosomal protein S23)
- FAU (FAU ubiquitin like and ribosomal protein S30 fusion)
- LAMTOR4 (late endosomal/lysosomal adaptor, MAPK and MTOR activator 4)
- NAA38 (N-alpha-acetyltransferase 38, NatC auxiliary subunit)
- TMSB10 (thymosin beta 10)
- CENPX (centromere protein X)
- UBA52 (ubiquitin A-52 residue ribosomal protein fusion product 1)
- RPL27A (ribosomal protein L27a)
- RPL34 (ribosomal protein L34)
- RPS27A (ribosomal protein S27a)
- RPS12 (ribosomal protein S12)
- RPS15 (ribosomal protein S15)
- UQCR11 (ubiquinol-cytochrome c reductase, complex III subunit XI)
- RPS13 (ribosomal protein S13)
- SELENOM (selenoprotein M)
- RPS16 (ribosomal protein S16)
- PFDN5 (prefoldin subunit 5)
- RPL37 (ribosomal protein L37)
- RPLP2 (ribosomal protein lateral stalk subunit P2)
- ROMO1 (reactive oxygen species modulator 1)
- RPLP1 (ribosomal protein lateral stalk subunit P1)
- PSMB1 (proteasome 20S subunit beta 1)
- RPL27 (ribosomal protein L27)
- UBC (ubiquitin C)
- ATP5MF (ATP synthase membrane subunit f)

Decreased expression (7):
LRRC37B HRNR MYL6 PMEPA1 PARN CKAP2 CMTM3

Link: https://pubchem.ncbi.nlm.nih.gov/compound/145965564
